# Goserelin (acetate)_KATO III

Organism: Homo sapiens
Source: Harmonizome dataset Tahoe Therapeutics Tahoe 100M Perturbation Atlas
Set type: drug perturbation
Association: gene-drug perturbation associations by differential expression of gene following drug perturbation
Measurement: gene expression by RNA-seq

Goserelin (acetate) perturbation in KATO III cell line (Tahoe Therapeutics)

Increased expression (100):
- LMO7 (LIM domain 7)
- FGFR2 (fibroblast growth factor receptor 2)
- HNRNPA2B1 (heterogeneous nuclear ribonucleoprotein A2/B1)
- APLP2 (amyloid beta precursor like protein 2)
- B2M (beta-2-microglobulin)
- AREG (amphiregulin)
- ASPH (aspartate beta-hydroxylase)
- ANXA1 (annexin A1)
- RPS3 (ribosomal protein S3)
- CTNNB1 (catenin beta 1)
- EMP1 (epithelial membrane protein 1)
- LOC102724023 (glutamine amidotransferase class 1 domain containing 3B)
- CD55 (CD55 molecule (Cromer blood group))
- EZR (ezrin)
- MYH9 (myosin heavy chain 9)
- PPP1R15A (protein phosphatase 1 regulatory subunit 15A)
- ITGA2 (integrin subunit alpha 2)
- ITGA6 (integrin subunit alpha 6)
- CALM2 (calmodulin 2)
- EIF4A2 (eukaryotic translation initiation factor 4A2)
- HSPA8 (heat shock protein family A (Hsp70) member 8)
- SPTBN1 (spectrin beta, non-erythrocytic 1)
- GOLGB1 (golgin B1)
- DST (dystonin)
- LMNA (lamin A/C)
- AKAP13 (A-kinase anchoring protein 13)
- MACF1 (microtubule actin crosslinking factor 1)
- IFI6 (interferon alpha inducible protein 6)
- SLC38A2 (solute carrier family 38 member 2)
- TJP1 (tight junction protein 1)
- NPM1 (nucleophosmin 1)
- CALM1 (calmodulin 1)
- ERRFI1 (ERBB receptor feedback inhibitor 1)
- NFE2L1 (NFE2 like bZIP transcription factor 1)
- DSPP (dentin sialophosphoprotein)
- RPS12 (ribosomal protein S12)
- VMP1 (vacuole membrane protein 1)
- TMC5 (transmembrane channel like 5)
- ATP1B1 (ATPase Na+/K+ transporting subunit beta 1)
- ARL6IP1 (ARL6 interacting reticulophagy regulator 1)
- IFI27 (interferon alpha inducible protein 27)
- PTMA (prothymosin alpha)
- TMSB4X (thymosin beta 4 X-linked)
- GDA (guanine deaminase)
- HSP90AA1 (heat shock protein 90 alpha family class A member 1)
- PTPRK (protein tyrosine phosphatase receptor type K)
- MKI67 (marker of proliferation Ki-67)
- ENO1 (enolase 1)
- ZSWIM6 (zinc finger SWIM-type containing 6)
- FAM107B (family with sequence similarity 107 member B)
- LAMB3 (laminin subunit beta 3)
- YBX3 (Y-box binding protein 3)
- TMED9 (transmembrane p24 trafficking protein 9)
- BRD2 (bromodomain containing 2)
- TMF1 (TATA element modulatory factor 1)
- SYNE2 (spectrin repeat containing nuclear envelope protein 2)
- HDAC9 (histone deacetylase 9)
- CENPF (centromere protein F)
- AKAP12 (A-kinase anchoring protein 12)
- HIVEP2 (HIVEP zinc finger 2)
- EIF2AK1 (eukaryotic translation initiation factor 2 alpha kinase 1)
- NEDD4L (NEDD4 like E3 ubiquitin protein ligase)
- FBXO11 (F-box protein 11)
- EDN1 (endothelin 1)
- HNRNPU (heterogeneous nuclear ribonucleoprotein U)
- LAMA4 (laminin subunit alpha 4)
- ATP2B1 (ATPase plasma membrane Ca2+ transporting 1)
- HKDC1 (hexokinase domain containing 1)
- TAPBP (TAP binding protein)
- FTL (ferritin light chain)
- SLK (STE20 like kinase)
- DSG2 (desmoglein 2)
- FNIP1 (folliculin interacting protein 1)
- SLTM (SAFB like transcription modulator)
- MYO1E (myosin IE)
- DOCK5 (dedicator of cytokinesis 5)
- TOP2A (DNA topoisomerase II alpha)
- JUN (Jun proto-oncogene, AP-1 transcription factor subunit)
- SFPQ (splicing factor proline and glutamine rich)
- RPL26 (ribosomal protein L26)
- CRIM1 (cysteine rich transmembrane BMP regulator 1)
- KLF6 (KLF transcription factor 6)
- TMA7 (translation machinery associated 7 homolog)
- EFNA5 (ephrin A5)
- TOP1 (DNA topoisomerase I)
- PDIA6 (protein disulfide isomerase family A member 6)
- MYOF (myoferlin)
- NCEH1 (neutral cholesterol ester hydrolase 1)
- SET (SET nuclear proto-oncogene)
- RPL14 (ribosomal protein L14)
- SRRM2 (serine/arginine repetitive matrix 2)
- FRMD5 (FERM domain containing 5)
- SGMS2 (sphingomyelin synthase 2)
- GULP1 (GULP PTB domain containing engulfment adaptor 1)
- PDE4D (phosphodiesterase 4D)
- MYL6 (myosin light chain 6)
- EIF3A (eukaryotic translation initiation factor 3 subunit A)
- PRPF40A (pre-mRNA processing factor 40A)
- CXCL8 (C-X-C motif chemokine ligand 8)
- MCU (mitochondrial calcium uniporter)

Decreased expression (100):
- HSP90B1 (heat shock protein 90 beta family member 1)
- CEACAM6 (CEA cell adhesion molecule 6)
- AGR2 (anterior gradient 2, protein disulphide isomerase family member)
- GAPDH (glyceraldehyde-3-phosphate dehydrogenase)
- HSPA5 (heat shock protein family A (Hsp70) member 5)
- NPSR1 (neuropeptide S receptor 1)
- PDIA3 (protein disulfide isomerase family A member 3)
- TMEM123 (transmembrane protein 123)
- S100A6 (S100 calcium binding protein A6)
- RPLP1 (ribosomal protein lateral stalk subunit P1)
- CEMIP (cell migration inducing hyaluronidase 1)
- MAML2 (mastermind like transcriptional coactivator 2)
- PABPC1 (poly(A) binding protein cytoplasmic 1)
- LOC112694756 (uncharaterized LOC112694756)
- RPS25 (ribosomal protein S25)
- FTH1 (ferritin heavy chain 1)
- INSIG1 (insulin induced gene 1)
- GFPT1 (glutamine--fructose-6-phosphate transaminase 1)
- WDR45B (WD repeat domain 45B)
- GMDS (GDP-mannose 4,6-dehydratase)
- PPDPF (pancreatic progenitor cell differentiation and proliferation factor)
- AVL9 (AVL9 cell migration associated)
- HSD17B12 (hydroxysteroid 17-beta dehydrogenase 12)
- SAMD12 (sterile alpha motif domain containing 12)
- GPX2 (glutathione peroxidase 2)
- KRT8 (keratin 8)
- RPS16 (ribosomal protein S16)
- ITGB4 (integrin subunit beta 4)
- RPS24 (ribosomal protein S24)
- HM13 (histocompatibility minor 13)
- DLG1 (discs large MAGUK scaffold protein 1)
- P4HB (prolyl 4-hydroxylase subunit beta)
- PRSS3 (serine protease 3)
- LLGL2 (LLGL scribble cell polarity complex component 2)
- RPL39 (ribosomal protein L39)
- TMSB10 (thymosin beta 10)
- GNAS (GNAS complex locus)
- IARS1 (isoleucyl-tRNA synthetase 1)
- TRAM1 (translocation associated membrane protein 1)
- HSPD1 (heat shock protein family D (Hsp60) member 1)
- LYZ (lysozyme)
- PPARG (peroxisome proliferator activated receptor gamma)
- SLC7A11 (solute carrier family 7 member 11)
- ACSS2 (acyl-CoA synthetase short chain family member 2)
- HMGA1 (high mobility group AT-hook 1)
- KRT18 (keratin 18)
- MUC17 (mucin 17, cell surface associated)
- COG5 (component of oligomeric golgi complex 5)
- ERO1A (endoplasmic reticulum oxidoreductase 1 alpha)
- TRIM2 (tripartite motif containing 2)
- ZNF207 (zinc finger protein 207)
- ADIPOR2 (adiponectin receptor 2)
- ACSL3 (acyl-CoA synthetase long chain family member 3)
- SREBF2 (sterol regulatory element binding transcription factor 2)
- TBL1XR1 (TBL1X/Y related 1)
- PHKB (phosphorylase kinase regulatory subunit beta)
- RNF43 (ring finger protein 43)
- RPS20 (ribosomal protein S20)
- TES (testin LIM domain protein)
- LMAN1 (lectin, mannose binding 1)
- S100A10 (S100 calcium binding protein A10)
- RAB2A (RAB2A, member RAS oncogene family)
- BIRC6 (baculoviral IAP repeat containing 6)
- EIF1 (eukaryotic translation initiation factor 1)
- ARF1 (ARF GTPase 1)
- ACSL1 (acyl-CoA synthetase long chain family member 1)
- PHLDA1 (pleckstrin homology like domain family A member 1)
- TRAK1 (trafficking kinesin protein 1)
- AOPEP (aminopeptidase O (putative))
- SEL1L (SEL1L adaptor subunit of SYVN1 ubiquitin ligase)
- WASF2 (WASP family member 2)
- ARCN1 (archain 1 coat protein complex I subunit delta)
- ACACA (acetyl-CoA carboxylase alpha)
- TPT1 (tumor protein, translationally-controlled 1)
- HLA-C (major histocompatibility complex, class I, C)
- TNFRSF10B (TNF receptor superfamily member 10b)
- STAU1 (staufen double-stranded RNA binding protein 1)
- MGAM2 (maltase-glucoamylase 2 (putative))
- SPINT2 (serine peptidase inhibitor, Kunitz type 2)
- ASNS (asparagine synthetase (glutamine-hydrolyzing))
- ZFAND3 (zinc finger AN1-type containing 3)
- EEF2 (eukaryotic translation elongation factor 2)
- ESRP1 (epithelial splicing regulatory protein 1)
- RREB1 (ras responsive element binding protein 1)
- SLC31A1 (solute carrier family 31 member 1)
- SLC25A36 (solute carrier family 25 member 36)
- ST14 (ST14 transmembrane serine protease matriptase)
- RAB10 (RAB10, member RAS oncogene family)
- SLC2A1 (solute carrier family 2 member 1)
- CALU (calumenin)
- NEK6 (NIMA related kinase 6)
- CAMKMT (calmodulin-lysine N-methyltransferase)
- ACTN4 (actinin alpha 4)
- LRPPRC (leucine rich pentatricopeptide repeat containing)
- SEMA4B (semaphorin 4B)
- NF1 (neurofibromin 1)
- NUP58 (nucleoporin 58)
- HMGB1 (high mobility group box 1)
- RPL23 (ribosomal protein L23)
- MSI2 (musashi RNA binding protein 2)
